Gene list: BRD-K35128023
Species: Homo sapiens
Database: Harmonizome dataset LINCS L1000 CMAP Chemical Perturbation Consensus Signatures
Set type: small molecule perturbation
Association: gene-small molecule associations by differential expression of gene following small molecule perturbation
Measurement: gene expression by L1000 assay

Increased expression (269):
CNGB1 TLR4 RAD21L1 EPHA7 PAQR5 FAM13C ANKRD34C KRTAP9-9 PTTG2 ELOA2 ZNF81 ADAMTS20 ZNF80 SMAD3 CNTN6 MAP7 HACD3 KANSL1L PCDHGB6 FAM135A ACOXL STAMBPL1 FEZF2 CALCR MCM10
CHEK1 OR2B2 GLRA3 SLC10A2 SEMA3D SPICE1 MTMR7 COL4A4 IFNA8 BPNT1 IL12RB2 PCDHA6 CACNB2 ZNF750 HNRNPA3P1 ADAM3A CXCL11 IL4 IL3 CFAP68 SPO11 GRIK1 CHRNB4 NEBL IFNA5
PAX4 DDX1 SLC2A11 CDH12 MID2 MORC1 ANKRD36BP2 CLCA3P BMP15 ADRA1B GCM2 IL17A LAMB4 HCRTR1 PPEF2 CRYBA1 MGAT4C HNF4G SLC13A1 ZNF749 SLC4A10 TNFSF15 TRPC5 GP5 ZNF407
KCNV2 GUCY2C CDC6 PDE6C TLR8 IL2 SPOCK3 ARHGEF11 ZNF155 SLC26A4 IMPG1 LOC100130331 ZNF674 ART3 CRYBG2 RASL12 CDY1 USH2A TSPYL1 SLC14A1 GRM7 CHD2 EVI5 TCHH ANXA13
ADGRV1 TAS2R9 AKAP11 BPESC1 WBP4 FOXD3 ZNF695 CLCA4 ZNF157 ACE2 IFNA1 GNRHR VENTXP1 KIF23 LRFN3 TBX1 BICD2 NIN ATXN3L IQCH ZNF549 SPACA1 CCT5 PTH AURKB
PBOV1 KLF4 MRPS18C OPRM1 MAGEB3 TAF7L PRPSAP1 ZNF780B DNAJC28 RAB4A TDRD1 NSUN7 BTC NPHP1 RAPGEF4 TAS2R7 TNP2 RCAN3 TSPAN2 MLNR CLIC3 LHCGR ZNF613 NPVF ASCL2
SLC25A21 PDE12 CNTN5 HACD1 MCM3 ZNF682 BMP7 CYP3A5 ITPR2 RGS11 TEX12 BRCA2 SLC25A3 CADPS SNX1 PREB NR1H4 POU1F1 IMPA2 SLC29A2 SLC18A1 SYT5 ZNF214 GSTA4 STMN3
FCGR1A CYSLTR2 SLCO4A1 ENDOU ZNF675 AGBL3 RAD51 ZBTB33 PGAM1 OR2W1 NCK2 KCNV1 TM4SF20 CAMK2G TRPC4 LBX1 TRPC6 SLC5A12 BCO1 ZNF132 NTSR2 DLAT HTR7 MON1B NPAS2
SERPINB4 TNFRSF21 CRYBA2 CAPN5 MYO7B SLC25A31 FAM186A NPY2R FHL1 SYCE1L RFPL1 RHOA SLC25A28 HEBP2 GABRE HBE1 RNF32 CCDC144A SGK1 SEMA4G ACSL6 TACR1 H2BC13 PHACTR2 GDNF
NXPE3 PTPRJ RMND5A NOX3 CCN6 GAN MEP1B AFAP1 ZNF234 EN1 FOXC2 ATRNL1 TACC2 TRPM1 RARS2 MSH4 PPP1R37 SLC22A11 GARNL3 VGLL3 TAAR2 ABCA11P NMUR1 BICDL1 SERPINB3
IREB2 FLRT3 CLIP1 FKRP CCL25 BMP6 CALB2 BACH2 SH2D2A FGF8 NDUFB4 LRRC2 ITSN1 E2F8 IL18 GABRB3 CXADR ELP1 NUDT9

Decreased expression (116):
STYXL1 LGALS9 PRLR OR1F1 SLCO2B1 LINC02249 SLC25A14 FOXJ1 PCDH12 CFAP45 CRCP RGSL1 P4HTM TREM2 NHLH1 ADAP2 CD300A MYO1F VPS9D1 FKBP9 COPZ2 RIN3 IRAK4 ARHGAP26 PLCB2
TAF1 ADAMTS13 DUSP3 MNAT1 RBMX2 ADGRG3 TBL2 ATP5ME CISH PTGIR PLA2G6 DENND6B STAB1 PCDHGA10 GALNT6 TPSAB1 PSTPIP1 IL2RB PXDC1 HTR6 MAN1B1 KMO SMARCAL1 KRIT1 YPEL1
ITGB2 HOXA4 PSME3IP1 SEMA6B PTGER1 PFKFB4 NOD1 PLCB3 KDM4B CDK5RAP1 ARMCX6 CD209 GAK CTRB2 TBX21 ARPC2 HSD17B14 PIK3R5 ZNF606 LAMC2 SOCS1 STAG2 PLEK PON2 OVOL2
LINC01565 MT1F PHF20 EPCAM CD248 GPR137 SYT17 HAMP CASP1 BCL2 AGAP2 ATP7A CCIN ODAD2 ANGPTL2 EMID1 ARPC1B B4GALNT1 EFNB2 CYTH4 PRPS2 SLC75A1 EVX1 SLC16A8 TYW1
CASP6 NUDCD3 ARHGAP25 TSPAN15 NIBAN1 TMBIM4 ZFHX2 NPFFR1 CCL22 ATG16L1 PDGFRB CEBPE HSPBP1 HOXC11 ASB1 NTRK3
